# BRD-K02946901

Organism: Homo sapiens
Source: Harmonizome dataset LINCS L1000 CMAP Chemical Perturbation Consensus Signatures
Set type: small molecule perturbation
Association: gene-small molecule associations by differential expression of gene following small molecule perturbation
Measurement: gene expression by L1000 assay

Increased expression (211):
ZNF544, GTPBP8, RMND5B, PRR15L, COA3, CD48, EXT1, OBP2A, ANAPC2, NIPSNAP1, SHOX2, KIAA0319L, MRPL48, XYLT2, AGBL5, RIMS2, BDNF, LILRP2, RWDD2B, CPSF4, RANBP17, GPR18, GATB, ASB13, SF3A3,
NFYC, C12orf43, GRTP1, FANCA, RAE1, BRD3OS, CD96, SFI1, ATP8A2, NKIRAS2, TNFSF10, WSCD2, THOC5, ERI3, ABHD14A, ANGPT1, RBPJL, COX16, ZNHIT2, HOXA10, ZNF79, FGF4, NHP2, GRM4, DNMT3L,
OSGEP, GATD3, IL15, BIRC5, PARP11, SLC25A23, TFEC, GABRG2, NME6, TMEM177, EPN3, DPPA4, ZNF587, OXLD1, ABO, ZP2, CNNM3, NYNRIN, VENTX, CDKN3, TMEM223, NABP2, SUPV3L1, WNT16, GABRA1,
EMC9, CRTAM, ATPAF2, BANF1, PIAS2, MYG1, CCDC57, STK10, LYRM4, OGFRL1, ATP5ME, INSL3, SLC25A12, COMMD4, MRGBP, NEFH, TRPM2, UBA7, PRM1, BCAS3, RBMS3, RPRM, APOBEC3A, GFRA1, POLR3C,
ASPSCR1, TARBP2, MRPL58, FAT2, PIK3IP1, CD244, RPH3AL, ZNF76, GDF3, MRPL49, ELP5, GINS1, CDKAL1, CASP1, HESX1, PRR5, RARB, MAP3K20, PSG1, NUAK1, RAD51D, KLHL29, RNF43, TRPC3, MRPL28,
NOX4, GPR39, PPP1R17, KCNJ3, SMARCD3, KRABD4, LGALS2, UTF1, ANKEF1, SIRPG, MRPS15, ERAL1, TFDP3, PAK1IP1, LSM6, CDADC1, DDX19A, TNP1, MID1, SCN2A, BABAM2, SAC3D1, RPL26L1, PDLIM1, CD79B,
LPAR1, AKIP1, UROD, NRIP2, QRSL1, IGFBP7, HOXC10, CBY1, NIPAL3, LILRA1, MRPL9, SNRPN, SUPT4H1, POMZP3, MED18, NTHL1, SNRNP40, CEP112, TRPM3, STAT4, GLOD4, USP9Y, SIX3, NDRG3, NCOA2,
RMND1, TBCD, SPATA20, EXOSC2, PMS2P5, PRM2, OPA3, GEMIN2, NCF4, PAAF1, FAABTP, USP19, MCRS1, RIT2, CYP2R1, L1TD1, IL27RA, AREL1, HLA-DRA, TMUB2, COMMD9, PDSS2, CDH7, ITGA8, PTPN4,
RABGGTA, NTAQ1, MAP3K12, PATZ1, GNAL, SOCS7, NUP85, XAF1, SESN1, NREP, TUBB4A

Decreased expression (185):
SH3BP5, VAMP7, EFNA1, CDK2, ZFAND5, GFPT1, RBBP6, TMBIM1, MAN2A1, EPRS1, SRPK1, FNBP1, USO1, PTTG1IP, CENPE, PSIP1, CAB39, TIPARP, MAP2K1, MARK3, OPN3, TBC1D4, ACSL3, P4HA1, UBE2A,
TOP1, ZC3H13, SERINC1, KDSR, EIF4H, GSPT1, RCOR1, BTAF1, MTDH, CDC37L1, TOR1AIP1, IQGAP1, PER2, GLO1, SERP1, CEBPB, BAZ1A, THOC2, LHFPL2, TWF1, TMED10, AFF1, SEC24D, LRRFIP1, HNRNPDL,
STAM, NT5DC3, FCHSD2, IGF2R, ZFR, NPHP4, SLC19A2, SERTAD2, KHDC4, TNKS2, PDIA6, BCL10, SEL1L, PLCXD1, RIPK2, NUMB, WDR26, TTC3, IL4R, COL11A2, HIVEP2, CREG1, CDR2, TMED5, MORF4L2,
NUCLEOLIN, TOX3, MCM2, COPB1, HAND2, PAPOLA, HSP90B1, PDE8A, SPAG9, CDC50A, UAP1, ZDHHC11, RTN4, IGFBP5, TRIP12, PAPSS1, BAMBI, RMC1, COPA, NFIL3, LALBA, AHCTF1, ATF6, USP20, KNTC1,
PLOD2, TAX1BP1, FH, SDF2L1, OSBPL1A, TXNRD1, HIVEP1, SC5D, GDPD3, PDIA3, POLR1C, HAS1, HSD17B12, MSL3, HSP90AA1, MTO1, ATP2C1, RSRC2, SEC31A, STAT1, MFN1, PNMA2, PGK1, NCKAP1L, TMEM87A,
RGS2, DNAJB9, POGK, SYPL1, TRIP11, ZNF529, HERPUD1, ANXA11, ZBTB11, CCT5, DNAJA1, NPR2, JAK1, ALCAM, DYRK3, ABI1, CRLF1, PADI2, LAMP2, LGR5, STK38L, SPP1, GOLGA5, MCFD2, COL5A2,
SERPINE1, PFDN2, PLXNA3, AGPAT4, NPC1, LTN1, ITPKB, WAPL, ARFGEF2, DIAPH1, MORC3, LMNA, SLC27A6, FUS, MED17, HSPA13, UGGT2, GORASP2, HSPA5, HMGCR, SAMD9, SHTN1, ULBP2, CDV3, AOC2,
BNIP2, HEBP2, BAG3, MEF2A, HK2, CASK, SLC28A3, LRP4, RALBP1, TAB2
